Glucagon Receptor Blocked Signature GSE122348 1
Mus musculus, Enrichr library RNAseq Automatic GEO Signatures Mouse

Study: GSE122348
Set type: genes differentially expressed between conditions of a GEO RNA-seq study

Up-regulated or higher (250):
2610005L07Rik, 9530068E07Rik, Abca2, Abcb10, Abcb11, Acadsb, Acsm2, Adam11, Adck5, Adgrf1, Agbl5, Agfg1, Ahcyl2, Aifm3, Als2, Amigo1, Ankrd52, Arhgef7, Asap2, Aspg, Atrnl1, Atxn1, Bltp1, C2, C8b,
Cadm4, Camkk2, Camta2, Capn8, Carmil1, Casd1, Cbx7, Ccdc171, Ccl9, Cd276, Cdc50a, Cdh1, Cdk8, Ces2a, Chd8, Clock, Cmtm6, Cobl, Coq8a, Crybg3, Cryl1, Csad, Cyp26a1, Cyp2c29, Cyp2c55,
Cyp2f2, Cyp2j9, Cyp2r1, Cyp3a11, Cyp3a16, Cyp3a25, Cyp3a44, Cyp3a59, Cyp3a63-ps, Cyp4a12a, Cyp4a12b, Cyp4f13, Cyp7b1, Cystm1, Ddc, Ddx21, Dennd11, Dhrs9, Dicer1, Dmxl2, Dna2, Dnmt3a, Dot1l, Dpy19l3, Dtx4,
Dyrk2, Efna3, Egfr, Eif4a2, Eml5, Epb41l5, Eps15, Etfbkmt, Ethe1, Fam135a, Fam193a, Fam81a, Farp2, Fbxo21, Fgfr1, Fgfr2, Fmnl2, Fnbp1, Fnbp1l, Fzd7, Galns, Gapdhrt, Gjc3, Gm18635, Gm2a,
Grm8, Gsta2, Gsta4, Gstm4, Gsto1, Gstp1, Gstp2, Gtf2ird1, Gsr, Hal, Igfbp2, Rif1, Irf6, Itih5, Kcp, Kdm3a, Keg1, Kifc3, Klc1, Kmt2c, Ldlrad4, Man2a2, Map3k1, Mapre2, Mdn1,
Med12l, Med13l, Megf8, Mier2, Mocos, Mpdz, Msrb3, Mta1, Mup-ps13, Myh10, Myo6, Myrf, Naa25, Nat8, Ndrg3, Nrf1, Nfrkb, Nhsl1, Nid2, Nr2c2, Nr6a1, Nsd1, Nsd3, Nudcd1, Otud5,
Pald1, Pcnx3, Pdia5, Peg3, Phc3, Pisd-ps1, Plekhb1, Plekhb2, Pnp, Pnp2, Porcn, Pou6f1, Ppfia1, Ppp1r9a, Prkaa1, Prkcd, Pkd1, Prpf40b, Prpf6, Prrc2b, Ptbp2, Qser1, Rab11fip4, Rai1, Rassf8,
Rcor1, Rd3, Relch, Rnf111, Rprd1a, Rsf1, S100pbp, Sall2, Sbf1, Senp6, Serpine2, Sgce, Simc1, Slc13a2, Slc25a17, Slc6a13, Slco2a1, Smc5, Smim1, Smim13, Smim22, Smo, Snhg11, Sort1, Spaca6,
Spen, Spsb4, Srgap3, Srrm2, Ssh3, Stat5b, Sugp2, Syne2, Szt2, Tab2, Tanc2, Tcaim, Tcf20, Tcp11l2, Tdrkh, Tmem51, Tmem72, Tnfaip2, Tnik, Lcp1, Traf3ip2, Trmt1, Trmt13, Trrap, Tspan33,
Ugt1a9, Ugt2b1, Ugt2b35, Ugt2b38, Ugt2b5, Unc13b, Usp3, Utp14a, Wdr91, Whrn, Wnk4, Wrnip1, Wwc2, Xiap, Zbtb7c, Zfand4, Zfhx3, Zfp141, Zfp217, Zfp236, Zfp280b, Zfp512b, Zfp810, Zfp951, Znrf2

Down-regulated or lower (250):
Ctso, Rarres2, Got2, Hadhb, BC021614, Adissp, Aqp4, Gck, Themis, Slc26a4, Ces2g, Anpep, Msra, Ube2l6, Hjv, Tenm3, Vldlr, Smim10l1, Esd, Decr1, Ube2e2, Vnn3, Tgfbi, Opa3, Dap,
Slc16a7, Lrtm1, Tmem134, Mbl2, Slc38a7, Hs6st1, Gamt, Gpc1, Wipf3, Hsd17b10, Myadm, Psap, Chrna2, Acot4, Cryz, Glul, Serpina3n, Tspan31, Rpa1, Cd36, Rfk, Mpc2, Jkamp, Abhd2, Serpina6,
Akr1c20, Rdh9, Hadh, Pts, Isg15, Rsu1, Ebpl, Slc17a8, Bola3, Bfar, Umps, Crybg2, Suclg2, Golt1a, Slc25a5, Wdr73, Stap1, Gstz1, Bphl, Apof, Mipep, Mfsd1, Extl1, Abcd2, Pnldc1,
Pcx, Perp, Smoc1, Mmadhc, Mpdu1, Hadha, Stat1, Khk, Bche, Serpina3m, Atp5mc3, Mrps28, Bckdhb, Aldob, Msrb1, Ugp2, Prg4, Tceal8, Cst3, Pgm3, Rmnd5b, Lcn2, Sord, Flot2, Dgat2,
Pctp, H2-Q1, H2-T23, Slc25a20, Dcbld1, Mrpl27, Cpt1a, Apoc3, BC023829, Cideb, Tap1, Acot7, Hsd17b4, Gulo, Plvap, Cyp2d26, Gid8, Gatb, Pbx1, Cyp2d40, Ociad2, Agpat1, Cisd3, Tango2, Acnat2,
Pfkfb1, Ccne2, Mgll, Glrx5, Reep6, Shisa5, Abcd1, Tmed1, Pgghg, Aga, Cfap36, Mrpl48, Atp6v0c, Agpat3, Atox1, Gimd1, Maob, Apoa4, Ube2d-ps, Vwa8, Cc2d2a, Slc10a2, Hacd3, Acat1, Cers6,
Rcan2, Hexb, Per2, H2-T22, Ltbr, Tcn2, Slc47a1, Mpc1, Srebf1, Mthfsl, Immp2l, Fis1, Rtn4, Enpp2, Lect2, Gpt2, Cd59a, Hgfac, Slc22a1, Fign, Serpina7, RP23-41B18.5, Plscr2, Slc16a2, Galm,
Cpox, H3c14, Dhfr, Prkaca, Pgpep1, Actg1, Fabp2, Chn2, Skp1, Aldh3a2, Asgr1, Pter, Rhobtb1, Nudt9, Blmh, Slc39a5, Mgmt, Mrpl45, Tmem53, Samd9l, Fcgrt, Pgm2, Cenpb, Itgb5, Usp18,
Pcbd1, Khdrbs3, Hmgcs2, Them7, Hcfc1r1, Sema5b, Stx2, Cenpm, Nfe2l1, Slc23a1, Tex264, Eci1, Adora1, Prelid1, Sar1b, Acadl, Ttc23, Cmbl, Gna12, Prodh2, Acadm, Tmem184b, Ces2e, Fam107b, Slc17a4,
Ak2, Serpinb8, Spc24, Dusp22, Eeig1, Bnip2, Prdx6, Slc13a3, Gapdh, Bdh1, 1810055G02Rik, Decr2, Tcea3, Dhrs7, Slc16a11, Agxt2, Miga2, Rmdn3, Capns1, Rmnd1, Cldn2, Gk, Vnn1, Ech1, Hpgd
